# ERK5-IN-2_HS-578T

Organism: Homo sapiens
Source: Harmonizome dataset Tahoe Therapeutics Tahoe 100M Perturbation Atlas
Set type: drug perturbation
Association: gene-drug perturbation associations by differential expression of gene following drug perturbation
Measurement: gene expression by RNA-seq

ERK5-IN-2 perturbation in HS-578T cell line (Tahoe Therapeutics)

Increased expression (100):
- FN1 (fibronectin 1)
- EEF2 (eukaryotic translation elongation factor 2)
- COL6A3 (collagen type VI alpha 3 chain)
- HSP90B1 (heat shock protein 90 beta family member 1)
- CALR (calreticulin)
- SPOCK1 (SPARC (osteonectin), cwcv and kazal like domains proteoglycan 1)
- IGFBP3 (insulin like growth factor binding protein 3)
- CADM1 (cell adhesion molecule 1)
- FNDC3B (fibronectin type III domain containing 3B)
- PPP1R15A (protein phosphatase 1 regulatory subunit 15A)
- VEGFA (vascular endothelial growth factor A)
- FTH1 (ferritin heavy chain 1)
- HSP90AB1 (heat shock protein 90 alpha family class B member 1)
- LDHA (lactate dehydrogenase A)
- GOLGB1 (golgin B1)
- HSPA5 (heat shock protein family A (Hsp70) member 5)
- HIVEP2 (HIVEP zinc finger 2)
- ENO1 (enolase 1)
- CDH13 (cadherin 13)
- SOD2 (superoxide dismutase 2)
- KCNMA1 (potassium calcium-activated channel subfamily M alpha 1)
- SLC39A14 (solute carrier family 39 member 14)
- FLNA (filamin A)
- APP (amyloid beta precursor protein)
- HSP90AA1 (heat shock protein 90 alpha family class A member 1)
- ZSWIM6 (zinc finger SWIM-type containing 6)
- MYH9 (myosin heavy chain 9)
- CXCL8 (C-X-C motif chemokine ligand 8)
- EGFR (epidermal growth factor receptor)
- PLEC (plectin)
- BNIP3L (BCL2 interacting protein 3 like)
- ANXA2 (annexin A2)
- TRIO (trio Rho guanine nucleotide exchange factor)
- SQSTM1 (sequestosome 1)
- GBE1 (1,4-alpha-glucan branching enzyme 1)
- RAB7A (RAB7A, member RAS oncogene family)
- IARS1 (isoleucyl-tRNA synthetase 1)
- COL4A2 (collagen type IV alpha 2 chain)
- HDLBP (high density lipoprotein binding protein)
- ARIH1 (ariadne RBR E3 ubiquitin protein ligase 1)
- SPTBN1 (spectrin beta, non-erythrocytic 1)
- RPL13A (ribosomal protein L13a)
- ASPH (aspartate beta-hydroxylase)
- RPS3 (ribosomal protein S3)
- HYOU1 (hypoxia up-regulated 1)
- NKAIN3 (sodium/potassium transporting ATPase interacting 3)
- ALCAM (activated leukocyte cell adhesion molecule)
- JARID2 (jumonji and AT-rich interaction domain containing 2)
- EEF1G (eukaryotic translation elongation factor 1 gamma)
- PDIA6 (protein disulfide isomerase family A member 6)
- MACF1 (microtubule actin crosslinking factor 1)
- PGK1 (phosphoglycerate kinase 1)
- EIF3H (eukaryotic translation initiation factor 3 subunit H)
- GFPT1 (glutamine--fructose-6-phosphate transaminase 1)
- SF3B1 (splicing factor 3b subunit 1)
- RAB2A (RAB2A, member RAS oncogene family)
- CALU (calumenin)
- GNAI3 (G protein subunit alpha i3)
- LPP (LIM domain containing preferred translocation partner in lipoma)
- DYNC1H1 (dynein cytoplasmic 1 heavy chain 1)
- UBR4 (ubiquitin protein ligase E3 component n-recognin 4)
- NEDD4L (NEDD4 like E3 ubiquitin protein ligase)
- FBN1 (fibrillin 1)
- CANX (calnexin)
- COL3A1 (collagen type III alpha 1 chain)
- GOLGA4 (golgin A4)
- DPYSL2 (dihydropyrimidinase like 2)
- INTS6 (integrator complex subunit 6)
- ANKRD11 (ankyrin repeat domain 11)
- SP100 (SP100 nuclear body protein)
- HSPA9 (heat shock protein family A (Hsp70) member 9)
- CLINT1 (clathrin interactor 1)
- MYL6 (myosin light chain 6)
- CSDE1 (cold shock domain containing E1)
- TNFAIP3 (TNF alpha induced protein 3)
- FGFR1 (fibroblast growth factor receptor 1)
- HNRNPH1 (heterogeneous nuclear ribonucleoprotein H1)
- IQGAP1 (IQ motif containing GTPase activating protein 1)
- COL5A1 (collagen type V alpha 1 chain)
- EIF3A (eukaryotic translation initiation factor 3 subunit A)
- BSG (basigin (Ok blood group))
- FAT1 (FAT atypical cadherin 1)
- TLE4 (TLE family member 4, transcriptional corepressor)
- YWHAE (tyrosine 3-monooxygenase/tryptophan 5-monooxygenase activation protein epsilon)
- HSPA8 (heat shock protein family A (Hsp70) member 8)
- TPT1 (tumor protein, translationally-controlled 1)
- RABGEF1 (RAB guanine nucleotide exchange factor 1)
- SFPQ (splicing factor proline and glutamine rich)
- AKAP9 (A-kinase anchoring protein 9)
- PDIA5 (protein disulfide isomerase family A member 5)
- KMT2C (lysine methyltransferase 2C)
- NAP1L1 (nucleosome assembly protein 1 like 1)
- HOOK2 (hook microtubule tethering protein 2)
- NFE2L1 (NFE2 like bZIP transcription factor 1)
- PTPRF (protein tyrosine phosphatase receptor type F)
- FNIP1 (folliculin interacting protein 1)
- SRRM2 (serine/arginine repetitive matrix 2)
- DNAJC3 (DnaJ heat shock protein family (Hsp40) member C3)
- NPM1 (nucleophosmin 1)
- EEF1A1 (eukaryotic translation elongation factor 1 alpha 1)

Decreased expression (100):
GAPDH COL1A1 SERPINE1 MT2A COL1A2 ITGA2 TMSB10 STC1 SPARC PLOD2 VIM S100A9 MARCKS TIMP3 TFPI WWTR1 F3 DPYD ERRFI1 LTBP1 MT1X HAS2 KLF7 LGALS1 PTMA
TMEM158 MAP1B TGFBI HLA-B MTSS1 TM4SF1 CD44 ATP13A3 HMGA2 S100A6 ANTXR2 YWHAZ ADAMTS6 B2M POSTN PABPC1 IL6 LIMS1 TOP2A ELL2 KMT2E DPYSL3 PLAUR ZBTB20 CLMP
ADAM12 TRPS1 NRP1 LOXL2 IGFBP7 PTPN12 TIMP1 S100A10 RPS21 LY6E RBMS1 PSD3 OSMR RPL35A POTEF STK38L CENPF SGIP1 TUBB6 ITPR2 PFN1 LMO4 CD99 ECE1 VEGFC
CHCHD2 GLIS3 CKAP4 HLA-A ACTR2 ZMYND8 CYB5R3 ARHGAP29 ABLIM3 NUCKS1 TPM1 KDM7A SRGAP1 CD59 IFI6 THY1 SIPA1L3 TMEM165 P4HB RPS6 SEMA5A MAP1LC3B CFAP96 DLG1 PHLDA1
